Gene list: CPC006 NCIH2073 6H-tw 37-10.0
Species: Homo sapiens
Database: Enrichr library LINCS L1000 Chem Pert
Set type: genes differentially expressed after treatment with a drug or compound
Resource: https://clue.io/

Up-regulated or higher (76):
ADH5, FGFR3, HSPA1A, EPS8L2, CDKN2D, CST6, GPER1, USP14, FLT1, GRN, NPAS1, HDGFL3, HADHA, TOR1AIP1, GYPA, ACVRL1, DPT, SLC75A1, ACKR1, KIR2DS5, PAX4, CCNB2, DAG1, PDGFRA, FLJ42627,
CENPN, JMJD7, ERAL1, AKAP13, RAB27A, CEP76, CCDC144A, BRAP, CDC42EP1, PLCE1, FZD1, MAP1A, CDK10, PLS1, GATA3, APC2, BMAL1, ACO2, FAIM, CCDC81, AKT1, FPGS, TANK, DCAF11, FSCN2,
FLNA, DLGAP2, ITFG2, HACD3, GTF2H3, CSTA, IFT122, RAP1GAP, ELOC, CPD, ASCL1, HS3ST3A1, GHR, GORASP2, GABRP, PTN, AP3S2, ABCA4, PPARG, STIMATE, HNRNPL, COPS8, BIRC2, SDHB, RFX5,
STAMBP

Down-regulated or lower (47):
CTNNA1, REEP4, MFNG, DMP1, ADGRE5, CLCNKB, ID3, ANKRD36BP2, DCAF8, BEX4, RPA1, AURKA, MICALL1, IL1R1, CD7, EAF2, DTL, HESX1, OGDH, ID4, RTN3, DAXX, XBP1, ADCK2, IL17RC,
KIF18B, NPEPL1, DDX28, SMC1A, RPL18, FFAR2, HNRNPH2, PKLR, COMT, CD33, FGA, BLOC1S1, NOLC1, DLEC1, LYST, SMC3, GRB10, IL27RA, MYL9, EML3, SOX11, BSPRY
